Organism: Homo sapiens
Source: Harmonizome dataset LINCS L1000 CMAP CRISPR Knockout Consensus Signatures
Set type: gene perturbation
Association: gene-gene associations by differential expression of gene A following perturbation of gene B
Measurement: gene expression by L1000 assay

Increased expression (249):
IFI27, S100P, DEFB1, S100A7, S100A9, BLTP2, GPM6B, CXCL8, LCN2, TCN1, OPHN1, KLK10, HERPUD1, SCD5, ADD3, S100A12, NOLC1, NPIPB3, XPO7, METRN, CYBA, KLK6, MX1, ELANE, TSPAN3,
HSPB1, RNASET2, CTSG, KLK8, DAXX, GYPC, PTGES, TACSTD2, ATF3, SPRR3, HBB, TNFRSF10B, HAL, STOM, EEF1A2, KLK7, PRNP, MS4A3, CD200, IGF2BP2, S100A8, HSPD1, MSLN, CYP4B1, CFI,
CHPT1, PEBP1, LCP1, RSL1D1, EIF2S3, BCL2A1, LMO2, IFIT3, PI3, DNAJB9, CXCL1, PTCH1, PDE4B, MYO1C, ETFB, MNDA, CCL20, MPO, DHRS2, ADGRG6, EDN3, SEMA3B, ZNF721, BPHL, SCGB2A1,
TGFBR2, ADAM10, MX2, CDH1, HSPA5, CRABP1, ABCG2, DDX21, DNAJC7, CSTA, SLC4A1, COG7, ARG1, SDF2L1, GUSBP3, ALDH5A1, IFIT1, SLC25A37, KCNJ15, RNASE3, DDB2, FLT3, EGR3, ISG15, ERAP2,
ZFP36, SLPI, FZD6, BFAR, RCAN1, DNAJA1, SLC2A3, MAP1LC3B, FAR2, MCL1, GART, DLX2, COX4I1, CSRP2, ZMYND8, TAF1D, F2RL1, DEFB4A, RNASE2, CST7, SNHG32, HSPB8, ITGA6, SPON1, PELI1,
TARBP1, CNIH4, ABHD17B, ID4, FOXC1, BTG3, AOPEP, ALOX5AP, TNFAIP3, IL6ST, PNO1, CHEK1, FAM107A, ELF1, CALB1, FKBP5, HBEGF, SRGN, STAT3, CRELD2, MAPK14, PRRG1, LY6D, ADIRF, GNA13,
PRSS21, PODXL, KLF6, RBBP4, PPP1R16B, MPHOSPH8, ZW10, ESR1, ZNF652, CHST11, PSMB8, SERPINA5, CANX, KRT13, DKK1, IFI6, RHCG, EIF5A, EXOC5, SLC1A1, PITX3, PSAT1, PAPPA, SERPINB2, HSP90AA1,
RGS1, KLK11, IFI44L, ITIH5, PRTN3, RMND1, DDIT4, TAC1, KCTD20, RBM39, MUC16, MDM2, EGR1, IVNS1ABP, PRMT1, SERPINB4, DCBLD2, CCNG1, HACD3, ANXA6, U2AF1, MKNK2, ATF6, VNN1, KRCC1,
GTF2I, HEY1, ZNF160, XBP1, FERMT1, HSP90AB1, MAL, PLP1, XPNPEP1, PSAP, RNFT1, OXA1L, SMARCD2, UBXN7, FGFR4, AKAP12, VCAN, CASP2, AQP1, IL17RA, TRAM1, RBMS1, NT5E, OGFOD1, WNT5A,
SIRAL2, SERPINA3, ZNF91, ZMAT3, XRCC5, COBL, UQCRC2, DNAJA3, DOK5, SPRR2B, GAB2, HACD1, RETN, MMP8, DHTKD1, ASPA, FAIM, NPM1, PPP1R15A, PMAIP1, RHOH, ITGB3, OGA, CXCL5

Decreased expression (249):
HMGCS1, WDR7, CXCL9, DIPK1A, PLA2G2A, CHI3L1, ADO, TPSAB1, ASPN, C1QB, SPRED2, AGR2, C1QA, DDAH1, POSTN, TIMM22, COMP, FAM13A, ALDH1A1, HOPX, TMSB15A, SSBP2, REG1A, P3H2, PRKAR2B,
PMP22, SH3BGRL, IDO1, SERPINE2, MMP1, TIMP3, MAOA, AMIGO2, TGFBI, BNIP3, TSPAN4, DEPTOR, FGL2, RTN3, SERPINI1, EFHD2, TAX1BP3, CCL19, NMU, ALDH3A1, CILP, CCL8, PLOD2, PHACTR2, TGFB1,
G6PD, MEST, LYN, CPB1, PLD3, ELOVL5, CMAHP, SUB1, CERK, FST, ABCB6, SMAD7, S100A2, PDGFC, PDGFD, RNF19B, ABCC3, CCND2, CTSZ, SQLE, CADM1, ANKRD10, TSPAN12, MAP7, RERE,
GNA11, CHKB, CPE, ASPH, ADAM9, PLEKHM1, TM4SF1, IGFBP5, CD320, TMEM165, RAPSN, LGR4, COXFA4L2, TARDBP, XYLT1, CP, AKR1C1, SKIC2, PCP4, GSTM3, GPNMB, SKP2, STK26, FBN2, FBXL7,
OSBPL10, KRT7, SLC25A1, TMEM14A, SIDT2, NBEA, THBS4, KCND3, NUPR1, AXL, AKR1C3, MSMO1, SCD, CNN3, ALDH3A2, GSTA1, ELK3, MYH11, PPM1B, CD40, S100A4, AKR7A2, NPC2, INSIG1, NBL1,
CXCL10, GSTA4, TCEAL9, LDOC1, ELN, TAGLN, SLC46A3, SLC38A6, ADGRL3, SFTPA2, PDLIM7, DYNLL1, FOXM1, RORA, TRIB2, PLA2G7, VPS4B, CCN3, LRBA, AKT1, FGFR3, REXO2, JCHAIN, MTA1, PLXND1,
SORBS2, TCF4, TMEM158, GLS, KIAA0930, CD209, GCLC, LMNB2, DPYSL3, PLXNC1, PKM, WTAP, EFEMP1, C1R, PDHX, NOTCH2, EML3, SLC4A4, PRKCZ, SC5D, HMGN3, DPYD, ARMCX6, EGLN3, REG3A,
PXDC1, NUDT11, AKR1C2, GREM1, OTUD3, PRKCI, MFAP5, PCSK6, DUSP5, FIG4, TNS3, EMP3, CLEC10A, PAFAH1B1, ACSL3, ARHGAP22, STK39, P4HTM, INHBB, HSD17B12, CRY1, CYB5A, ENPP2, SNX7, DEPP1,
CSK, LRP12, CYP1B1, SPEN, LPAR1, BEX3, ABHD2, RAB38, ARB2A, DNAJB2, FASN, ATP2A3, ANKRD36, PGD, PMM2, LSS, DLK1, RTN1, TMEM106C, AKR7A3, PNKP, BAD, COL9A2, CLCA1, PRKACB,
GRSF1, IGSF6, SOCS5, MKNK1, RP2, DGS2, JAG2, TFF3, GSTT1, COL16A1, SGSM2, CDC42BPB, MLF2, MGAT2, FADS1, NOVA1, RRAGA, FUCA1, KCNS3, FTH1, NR2F1, PDE4A, IDH1, NAXD

Gene set: OPRD1
opioid receptor, delta 1.  (NCBI Entrez Gene Database, 4985)
Link: https://ncbi.nlm.nih.gov/gene/4985
